KIT knockdown 96h HA1E
Homo sapiens, Enrichr library L1000 Kinase and GPCR Perturbations

Set type: genes differentially expressed after knockdown, knockout, mutation or overexpression of the named gene
Resource: https://clue.io/

Up-regulated or higher (300):
DCAF1, CCDC25, SPIN2A, KIR2DS1, OR1F2P, PTH, ASMT, ARHGEF26, ZNF157, DST, YTHDC2, IVD, KIT, CCDC91, QTMAN, SPACA1, VHL, ETAA1, MOB1A, LPAL2, TAT, TFIP11, S100A5, DHX57, INVS,
PEX1, ZNF767P, DDO, BCO1, ZMYM1, OR7C1, DNAL4, GPR32, RRN3P1, ADCY10, IDUA, RPL10, FBXO22, DEFB126, AP4S1, LRRC37BP1, KIF25-AS1, CA5A, LINC03124, TAS2R7, ADAM23, CEP162, B3GALT5, CACNG1, MAGEB4,
SLC4A5, SUPT7L, ULK2, ASIP, MLNR, GNAT1, SCNN1D, IQCH, ZNF492, RAP2B, P2RX2, IFNA6, PLA2R1, CHRNA10, NMT1, POLR1E, RUNX2, SLC24A1, EDRF1, SSX7, SEMA4F, ADAM3A, NR2E3, DLGAP1, SPATA31F2P,
KCNV2, ELOA2, DNAJC28, STRADA, TTTY2, SLC25A31, POLR3C, KRTAP1-3, CPVL, PAPOLG, GUCY2D, OR2W1, VAX2, SCN5A, ANKRD55, RFX3, C14ORF56, GPX5, RBMY2FP, IMPACT, CEP290, GPR50, FARP2, PLA2G2E, H2AJ,
XRCC4, DAZL, HTR1A, KIAA1661, TBKBP1, PIDD1, RAD51, ATXN3L, GTF2B, ASIC2, UBA6, PTPN6, CEACAM6, XPNPEP1, LUC7L2, BLZF1, PRPS1L1, DOP1A, NPHP1, SLC11A1, BRS3, ZNF343, FASTKD2, PPIAL4A, EXOC7,
AZGP1P1, ZSCAN12, ZFP2, NMBR, C5AR2, LRTM1, MAPK4, CATR1, ANKRD36BP2, PPARD, PPARG, TRIM38, SBF1, ZNF142, CDK5R1, AGBL3, CASS4, ABCD4, OR3A1, GRM8, HLA-DRB4, OTOF, DCTN1, USH2A, MBL1P,
SUGP1, GHSR, RAB40A, PCDH11X, GLRA1, MAGOH2P, RNF2, ZNF613, DKFZP434C153, MDM2, MCL1, LINC00474, WSCD2, ZNF638, TERT, BTG4, CHRNB3, SLC14A2, IMPG1, GPATCH1, ZNF550, AP4E1, CRHR2, DMC1, BTC,
ZSCAN16, EDDM3A, TACR1, HEXA-AS1, ZNF839, SPTBN5, ZNF257, BTN2A2, SCAPER, TRIP4, LINC01558, HNRNPA3P1, PMCHL1, TRIM33, SPTLC3, PBOV1, CAPN11, MAGOH, ADAM18, LOC100131298, RRH, NPAP1, RNF31, MOGAT2, REG1CP,
TUBG2, PCDH11Y, FSTL4, CHRNA6, CT62, TRIM62, ADAMTS20, NYX, KRT35, CSTA, GLP2R, SPATA31C2, CTAGE1, SETD4, HES2, CTAGE11P, LOC646934, HFE, MYO7B, CR1, FASLG, ACKR5, KCNJ9, GLP1R, MAGEB3,
PCNX2, LOC729799, USP39, VENTXP1, ROBO4, SOCS1, PACC1, SNX1, ADAM7, RAD17, MKRN3, NFKB2, TRIM48, HCG4, TLL2, PRKN, KHDC4, ST20, PPEF2, C17orf75, GSTCD, CFAP68, OR12D2, NRDE2, ANGEL2,
VPS45, PRO2012, TNP2, ZIC4, MTNR1A, PDE6D, SMG7-AS1, DCTN6, ANKEF1, NEK9, OSBPL7, BPNT1, VPS41, NR6A1, EMX1, LOC100130331, TBX19, GPR45, LOC100507164, PNLIPRP1, C2orf42, ASMTL-AS1, AGK, HS3ST3B1, ABCA11P,
KRTAP9-9, FLJ13224, CNTNAP3B, MMP27, CACNB1, SLC25A30, BTNL2, OR7E24, PSORS1C1, SOX30, PKD2L2, TEX12, SCGB2A1, THEMIS2, TAS2R13, FOXE3, TCL6, CCT6B, DPF1, C22orf46P, PPP1R2C, LCOR, ZNF79, PIK3C2G, RBMXL2

Down-regulated or lower (300):
AAK1, ACAD10, ACKR2, ACTR5, ADAMTSL4, ADM2, AKT2, ALLC, AMHR2, APBB1, APOC4, ARHGAP26, ARID3A, ARK2N, ARR3, ARSF, ART1, ASIC4, ASPHD1, ATG10, ATP2C1, ATP6V0A1, ATP6V1D, B3GNT4, BCAP29,
BCKDK, BET1L, BICDL1, C1orf159, CACFD1, CADM4, CALU, CAMK2G, CBLB, CCDC9, CCIN, CDH15, CDKN2D, CEMP1, CHAC1, CHRNB2, CINP, CLCN6, CLCN7, CLDN9, CLUHP3, CNTNAP2, COA7, COL19A1, COQ7,
COX4I1, CPLANE2, CRAT, CREBBP, CRH, CRTC1, CRYGC, CSDC2, CSRP1, CYTH3, DBH, DCAF13, DCAKD, DDAH1, DHX34, DIO3, DLX2, DNAH9, DNAJB12, DNAJC16, DNASE1L2, DNASE2, DOC2A, DOK2, DOLPP1,
DSTYK, DUS2, DUSP26, DVL2, EFCC1, EHMT1, ELL2, EMC1, ETV2, EXTL3, FAF2, FAM163A, FAM3A, FANCC, FBXL18, FBXO42, FKBP4, FKBPL, FLJ20712, FLJ22184, FRMD8, FZD8, GABRR2, GAPDH, GCAT,
GDAP1L1, GFER, GIPR, GJA1, GJA9, GNAO1, GNAS, GPR107, GPR25, GPR39, GPT, GRB7, GTF3C5, GUCA1B, H2AC4, H2AX, HAND2, HAND2-AS1, HCFC1, HDAC5, HDGF, HELZ, HERC3, HERC4, HGH1,
HIC2, HNRNPM, HOXA2, HOXA4, HTR1E, IGHA1, IGLV6-57, IHH, INE1, IRS4, JPT2, KAZN, KCNC3, KCNJ12, KCNK7, KIF17, KIF1C, KIF22, KIFC3, KLHL29, KNOP1, KRAS, LENEP, LINC00260, LMO1,
LOC100507424, LRRC23, LRRN2, LTC4S, LYPLA2P1, MAP1A, MAP3K13, MAPK14, MBD3, MCRS1, MEAK7, MED16, MEF2D, MLST8, MRAS, MRPL2, MRPL20, MRTFA, MTF1, MTHFR, MUC8, NAA10, NCAPH2, NCKIPSD, NCLN,
NCS1, NECAB3, NECTIN1, NGB, NOL10, NOS1, NPDC1, NPR1, NPRL3, NUP188, OBSCN, OGFOD2, OPA3, OR6A2, PACS2, PAGR1, PAK2, PAM16, PAQR4, PCBP3, PCDHA10, PDPK1, PELP1, PFKFB4, PGM5,
PHLDB1, PIGC, PIK3C2A, PKNOX1, PLAGL2, PLEKHA8P1, PLOD3, POLR2L, PPP4C, PRKAR2A, PRR14, PRR34, PSPN, PTMS, PTPN12, PYCR3, QTGAL, RALB, RANBP1, RARA, RASGRP2, RASSF7, RCE1, RENBP, RHBG,
RIBC2, RNGTT, RPH3A, RPL30, RREB1, RXRA, RXRB, SBNO2, SCAMP4, SCARB1, SDC1, SDK2, SEMA3B, SETD2, SH2D3A, SIGLEC7, SLC12A4, SLC22A14, SLC29A3, SLC38A12, SLC38A7, SLC39A2, SLC5A5, SLC6A2, SMAD5,
SMAD9, SMG6, SNCG, SPART, SPEF1, SRCAP, SRF, SSTR4, SSX3, ST6GAL1, SYNJ2, TAF4, TAGLN, TAOK2, TBX6, TLX2, TMEM115, TMEM186, TMEM51, TMF1, TNXB, TOP3A, TPI1, TPM1, TPP1,
TRBC2, TREM1, TRMT61A, TTBK2, TUBA3C, TUBA4B, TYRO3, U2AF2, UBAP2L, UGGT1, USP21, USP22, VPS13D, ZBP1, ZBTB7A, ZC3H7B, ZFPL1, ZMYND10, ZNF174, ZNF358, ZNF551, ZNF576, ZNF696, ZNF771, ZZEF1
